Set: Determining Ribosome-Associated Garsp278Ky 17-Burgess-004 GSE145000 2
Species: Mus musculus
Database: Enrichr library RNAseq Automatic GEO Signatures Mouse
Study: GSE145000
Set type: genes differentially expressed between conditions of a GEO RNA-seq study

Up-regulated or higher (250):
1110004F10Rik, Abhd17b, Adipor2, Aebp1, Aff4, Alcam, Aldh1a2, Alg2, Ankrd13a, Aplnr, Aqp4, Arid5b, Arrdc2, Arrdc3, Arsb, Asf1a, Atn1, Atp13a3, B230217C12Rik, B230219D22Rik, BC023829, Bmpr2, Btf3l4, Bzw1, C77370,
Ca13, Ca3, Carnmt1, Casd1, Cav2, Ccdc3, Ccdc39, Ccdc71l, Cdc27, Cdc37l1, Cdk13, Cdsn, Celf2, Cggbp1, Chst15, Cnksr2, Cp, Cpm, Cpped1, Ctso, Cyp1b1, Cyp26b1, Dazap2, Dcaf10, Dcun1d4,
Dimt1, Dlg4, Dlk1, Dpt, Dtx3, Dusp1, Ecrg4, Efcab14, Ehd2, Enc1, Eno1b, Entpd5, Hlf, Epc2, Erdr1x, Ero1a, Errfi1, F2r, Fa2h, Fam107a, Fam43a, Fam8a1, Fbln1, Fcho2, Fgfbp1,
Fgl2, Fhl1, Fmo2, Fmod, Fn1, Fut9, Gabbr2, Gabrb3, Gad2, Gclc, Gjb2, Glce, Glra2, Gm10123, Gm10136, Gm10709, Gm11969, Gm12895, Gm3248, Gm3257, Gm4735, Gnal, Golm2, Golph3, Gpd1,
Gpm6a, Gpr137c, Gtf2a2, H2-Q1, H2bc12, H2bc7, Havcr2, Herpud1, Hif3a, Htr2c, Icosl, Ifitm2, Igf1, Igf2, Igfbp2, Ikzf2, Ikzf5, Ildr2, Kbtbd11, Kcnj13, Kcnn2, Kctd12, Kctd13, Kit, Klf15,
Klf2, Klf9, Krt25, Lamp2, Lmo3, Lonrf3, Loxl1, Maml2, Man2a2, Mapk1ip1l, Mapk4, Ebf3, Marchf6, Marchf7, Mecp2, Mfap4, Msantd2, Msx1, Mtmr2, Mxra8, Ncam1, Drg1, Necab1, Nedd4, Nedd4l,
Net1, Nf1, Nipal2, Nipsnap2, Nnat, Npat, Nup155, Nupr1, Osr1, P2ry6, Pacsin2, Pdss1, Per1, Pex11b, Pias1, Pip4k2b, Pkia, Plekha1, Plin4, Plppr1, Pnpla2, Polr3e, Ppif, Ppp6c, Prelp,
Prg4, Prkacb, Prr16, Ptgds, Ptprj, Rac1, Ranbp3l, Rbfox1, Retreg1, Rhob, Zfp36, Rnf5, RP23-402O17.1, Rpl15-ps3, Rprd2, Rps6ka3, Samd4b, Scara3, Sdc4, Sec13, Serinc3, Sgk1, Shoc2, Sike1, Slc13a4,
Slc14a1, Slc22a6, Slc25a36, Slc2a13, Slc35f1, Slc4a4, Slc6a20a, Slc7a2, Slc7a5, Slitrk1, Smoc1, Snx1, Sowaha, Spata7, Spin1, Stom, Syt1, Syt6, Tafa5, Tgfbr2, Thbd, Thbs1, Ticam1, Timm23, Timp3,
Tmem106b, Tmem121b, Tmem163, Tmem47, Tmem65, Tmpo, Tmtc4, Trib1, Trip11, Trp53i11, Trp53inp1, Tspan2, Tunar, Txnip, Ubb-ps, Ube3a, Umad1, Usp11, Vezf1, Ywhaz, Zbtb16, Zfp365, Zfp655, Zmiz1, Zmynd12

Down-regulated or lower (250):
1700010N08Rik, 1700056E22Rik, 4931429L15Rik, 4931440P22Rik, 4933424G06Rik, Acap1, Acly, Acmsd, Adgrd1, Aen, Afap1l2, Ahnak, Ahnak2, Aifm2, Akap12, Aldh1a7, Alox12, Aox4, Ap1s3, Arap3, Arf5, Arhgef15, Arhgef18, Asb6, Atg101,
Atp1a1, Aven, BC026585, BC085271, BC100451, Bdh2, Bglap3, C130050O18Rik, Cacna1f, Calca, Calcb, Ccdc121rt2, Ccdc60, Cd300lg, Cdk15, Cenpm, Cenpq, Cep164, Cfap100, Chat, Chd4, Chodl, Cldn19, Cnga1, Ccr4,
Col6a4, Cpsf4l, Crb1-ps, Crybb3, Cyp4f16, D6Ertd527e, Dchs2, Ddx60, Dipk1c, Dkk2, Dlx6, Dnaaf1, Dnah8, Dok5, Dppa2, Dusp15, Dusp26, Dysf, E2f1, Ect2, Eml1, Eno1, Epha1, Erich3, Exog,
Fer1l6, Filip1, Fmnl1, Fndc7, Foxg1, Gatd1, Gldn, GM10040, Gm1043, Gm10521, Gm10662, Gm10775, GM11011, Gm12274, Gm13285, Gm13323, Gm13988, Gm14226, Gm14654, Gm14741, Gm14917, Gm15185, Gm15387, Gm15807, Gm16167,
Gm16305, Gm19203, Gm21244, Gm21596, Gm29013, Gm34583, Gm37559, Gm44629, Gm5559, Gm5641, Gm5891, Gm6039, Gm6263, Gm6641, Gm7468, Gm8473, Gm904, Gm9531, Golga4, Golgb1, Gper1, H2-T27, H4c16, Hexd, Hfm1,
Hmcn1, Hoxc11, Hsd3b3, Igsf6, Igsf9, Ikbke, Il18r1, IL1F9, Incenp, Inhca, Irx1, Itpr3, Jdp2, Kcnj14, Kcnk5, Kdr, Kif28, Klrb1c, Layn, Lmod1, Lrriq3, Ly9, Med8, Mfap5, Mme,
Mmp13, Mpz, Mroh5, Ms4a20, Msh3, Mtrnr2l7, Muc5ac, Mug5, Myh10, Myh14, Mylk4, Myo15a, Myo18a, Myo3a, Myzap, Ncf2, Ndufs5, Nefh, Nefl, Nefm, Nes, Nkd1, Nlrc3, Nlrp6, Npc1l1,
Nsl1, Ocel1, Or2h1b, Otoa, Ovgp1, Palm3, Pfkfb4, Pgbd1, Pira1, Piwil4, Plekha7, Plekhd1, Pmp2, Polq, Polr3g, Ppp1r36dn, Prmt8, Proca1, Prom2, Prph, Rad51ap1, Rdh9, Rgs4, Rhox4d, Rhox8,
Robo3, RP23-154H18.2, RP23-221P20.2, RP23-296K6.1, Rspo2, Rufy4, Scn4a, Sdccag8, Sema6c, Serhl, Siglech, Slc10a4-ps, Slc25a20, Slc60a2c, Slco5a1, Smim18, Sptbn5, Stag3, Stard9, Stra6l, Stx11, Susd2, Syne3, Taf3, Tbx18,
Tcstv2b, Tfb1m, Tmem106a, Tnfrsf23, Tnk2, Tnni3, Trim5, Trim71, Trim75, Trp73, Trpv2, Ttc12, Txk, Ugt2b35, Uncx, Utrn, Vmn2r-ps17, Vwa3b, Wdr87, Zbp1, Zfp457, Zfp689, Zfp764l1, Zfp839, Zfp970
